# CRCGN013_HEPG2_24H:P15

Organism: Homo sapiens
Source: Harmonizome dataset Carcinogenome Chemical Perturbation Carcinogenicity Signatures
Set type: small molecule perturbation
Association: gene-small molecule perturbation associations by differential expression of gene following small molecule perturbation
Measurement: gene expression by L1000 assay

methoxychlor 5.06 um perturbation at 24 h in HEPG2 (Carcinogenome)

Increased expression (23):
AMDHD2 CARMIL1 P4HTM BPHL GATA3 LYN PAF1 HYOU1 TLR4 DCUN1D4 TCFL5 EZH2 CHEK2 TTC38 PLAAT3 CNOT7 FOS CTSL CAMK1 RRS1 VGLL4 MTTP SAV1

Decreased expression (27):
DHRS7 ST6GALNAC2 FASTKD5 LDHD OXA1L CDKN1B GNAS RPS5 IARS2 MAPK13 PCNA ZMIZ1 CCNB2 EGF TXNDC9 SYNGAP1 CCNB1 ELAC2 DRC4 RGS2 VDAC1 RPS29 REM1 FN1 KRT4
RPL18 KLHL29
